Organism: Homo sapiens
Source: Enrichr library LINCS L1000 Chem Pert
Set type: genes differentially expressed after treatment with a drug or compound
Resource: https://clue.io/

Up-regulated or higher (30):
- ADH5 (alcohol dehydrogenase 5 (class III), chi polypeptide)
- CCNF (cyclin F)
- DKC1 (dyskerin pseudouridine synthase 1)
- GATA3 (GATA binding protein 3)
- EMC7 (ER membrane protein complex subunit 7)
- AJAP1 (adherens junctions associated protein 1)
- ALDOB (aldolase, fructose-bisphosphate B)
- IL16 (interleukin 16)
- HLTF (helicase like transcription factor)
- UTP25 (UTP25 small subunit processome component)
- ADRA1A (adrenoceptor alpha 1A)
- CDC42EP1 (CDC42 effector protein 1)
- ABCC3 (ATP binding cassette subfamily C member 3)
- ERLIN1 (ER lipid raft associated 1)
- GABRB3 (gamma-aminobutyric acid type A receptor subunit beta3)
- HEBP1 (heme binding protein 1)
- ZNF586 (zinc finger protein 586)
- SMNDC1 (survival motor neuron domain containing 1)
- TMEM258 (transmembrane protein 258)
- DICER1 (dicer 1, ribonuclease III)
- SYNGR3 (synaptogyrin 3)
- CTRB2 (chymotrypsinogen B2)
- CLN3 (CLN3 lysosomal/endosomal transmembrane protein, battenin)
- CROCC (ciliary rootlet coiled-coil, rootletin)
- EPOR (erythropoietin receptor)
- SMC1A (structural maintenance of chromosomes 1A)
- IGHM (immunoglobulin heavy constant mu)
- UBE2L6 (ubiquitin conjugating enzyme E2 L6)
- MELK (maternal embryonic leucine zipper kinase)
- PTK2B (protein tyrosine kinase 2 beta)

Down-regulated or lower (24):
ALOX5AP, AMACR, ARL2BP, ASAP2, BHLHE40, CARMIL1, CCNC, COPS7B, COPS8, CYP2A7, GABBR1, GPR161, IFT81, ITPR1, KCNQ2, MAPKAPK2, MARS1, MLX, NPAS2, NRIP3, PPID, SULT1E1, ZNF787, ZNHIT3

Gene list: CPC008 PC3 6H-ncgc00182362-01-10.0
